# spiramycin

Organism: Homo sapiens
Source: DSigDB
Evidence: expression signature from Connectivity Map microarrays

Up in HL60 cells (1):
DHX9

Down in PC3 cells (2):
LINC00273, SIKE1
